Gene set: Impact Mthfd2 Aortic Endothelial GSE100261 1
Species: Homo sapiens
Database: Enrichr library RNAseq Automatic GEO Signatures Human
Study: GSE100261
Set type: genes differentially expressed between conditions of a GEO RNA-seq study

Up-regulated or higher (250):
AARS1, AATF, AC009302.2, AC073610.5, ADK, ADM2, ADPRM, AJUBA, ALDH1L2, ALDH3A2, ANK2, ANKFN1, ANXA3, AOPEP, AOX1, AP3M1, APOL6, ARIH2OS, ARRDC4, ASNS, ASNSP1, ATF3, ATF4, ATP13A3, ATP6V1D,
BAG2, BHLHE40, BLTP3A, BLVRB, BTF3L4, BTF3L4P2, C8orf44-SGK3, CALM2, CAPG, CARS1, CASP1, CBLN2, CCDC82, CCND2, CD44, CDC16, CDCP1, CEBPB, CFAP97, CHAC1, CHURC1, CISD1, CITED2, CLIP4, CMBL,
COXFA4L2, CSGALNACT2, DCPH1, DDX60, DIPK2A, DLG1, DOCK10, DRAM1, DRG1, EDA2R, EDNRB, EGLN1, EIF1, EIF2S2, EIF2S2P3, EPRS1, ERFE, ESM1, FAM167A, FBXO11, FERRY3, FEZ2, FN3KRP, FNIP1, FTH1,
FTH1P7, G6PD, GALNT12, GARS1, GBE1, GLRX2, GNPDA1, GPT2, HAX1, HIGD1AP1, HINT3, HK2, HLA-B, HMGA2, HRNR, HSP90AA2P, IAH1, IARS1, IGFBP5, IL13RA2, IL20RB, INPP5B, INTS7, ITGA2, JDP2,
KDM3A, KLF3, LACC1, LAMC2, LARS1, LGALS8, LOC102724560, LONP1, LTN1, LY96, MAP1LC3B, MAP3K1, MARS1, MCL1, MGST1, MRPL1, MT-CO1, MT-CO3, MTFP1, MTHFD1L, NARS1, NAV2, NAV3, NCOA7, NECTIN3,
NF1, NIBAN1, NIFK, NKX3-1, NMI, NNMT, NOTCH2NLA, NPC1, NPIPP1, NQO1, NRCAM, NRIP1, NSMCE2, NSUN5, NUPR1, NXPH4, OAS3, OPLAH, OSMR, PAPPA2, PATL1, PCK2, PDCD6IP, PDE5A, PDPR,
PHF11, PHGDH, PIK3C3, PITRM1, PLCXD1, PLEKHB2, PLSCR4, PMAIP1, PMS2P9, POLK, POU2F2, PPM1M, PPP1R7, PSAT1, PSMG2, PSPH, PSPHP1, PTPN14, PTX3, PYROXD1, RAPH1, RGMB, RHBDD1, RIT1, RLF,
RMND1, RNF13, RNF170, RNF217, RP11-153M3.1, RP11-176H8.1, RP11-38C17.1, RP11-438J1.1, RP11-443P15.2, RP11-61L23.2, RP11-749H20.3, RP11-766H1.1, RPF2, RRAGC, RRAS2, RSL24D1, RTEL1-TNFRSF6B, RTN4, RTP4, SARS1, SEC63, SERPINB2, SERPINB8, SH3BGRL2, SHISAL1,
SHMT2, SIK1, SLC1A4, SLC1A5, SLC20A2, SLC31A1, SLC38A1, SLC3A2, SLC66A3, SLC6A9, SLC7A1, SLC7A11, SLC7A5, SP100, SQSTM1, STARD13, STC2, STK3, STMN3, STRADB, STXBP2, SYNE1, TALDO1, TARS1, TENT5A,
TIMM44, TMEM156, TMEM217, TMEM268, TNFRSF6B, TNFSF4, TPK1, TRIB3, TSEN15, TSLP, TUBE1, TUT7, TXN, TXNIP, TXNRD1, ULBP1, VEGFA, VLDLR, VPS26A, WARS1, XPOT, YARS1, ZNF239, ZNF654, ZSWIM6

Down-regulated or lower (250):
P3H1, NUS1P1, PLK1, GPR173, SEMA6C, TLE6, C21orf58, BGN, MRAP2, GJA4, SOX18, FADS2, P3H4, PKD2, PCDHB10, NT5DC2, AC017081.1, RP11-108O10.8, RNF5, CRACD, TMT1A, LRRC37A17P, FLOT2, PCDH1, DPY19L3,
ZFTA, CLDN5, ARHGEF3, DLGAP5, TNFRSF10D, PCDHB14, PIMREG, ANXA6, MMP16, MAGED1, MYO15A, SQLE, CNPY4, UBE2C, SLC25A34, H1-10, DIPK2B, RTL8C, CD200, CHST1, PCDHB5, PDIA4, SELENOW, ZNF37BP, TMEM132A,
SUSD5, DDAH2, NFATC4, H1-2, GAS2L3, RP11-1264N5.1, CDIPT, PCDHB11, NPAS2, BIRC5, H2BC15, TCAF1P1, SCHIP1, UBE2SP1, AQP1, CCDC28B, TROAP, MXRA8, CHST12, RUNX1T1, FSIP1, SLC44A2, C1QTNF5, FAM171A2, H4C3,
FKBP10, ADAMTS12, NBPF26, AGAP5, PIF1, SCN2A, CCDC102A, EMC10, NAXE, HMMR, GGCX, STMN1, PCDHB12, HYOU1, P3H3, PTMS, SPAG5, SACK1A, RP11-889L3.4, ANP32E, ELMOD1, ALYREF, PNPLA2, CD79B, PCDHB7,
B4GALNT4, COL4A1, TNFRSF11A, ASPHD2, ARMCX2, SACK1D, VASH1, PLXNB3, EFNB1, AC017081.3, ZNF628, NLGN2, FABP4, TIAM2, EXOC3L1, MLLT11, MARVELD2, HSP90B1, ADAMTS4, KLHL13, CEMIP2, COL12A1, LDB2, MMP28, ACE,
SAPCD2, PDGFRL, C20orf204, PCMTD2, LFNG, CENPA, RNF152, ARL4A, KIF4A, TEKT4P2, AC127070.1, RCN3, DNAJB5, KIF20A, G6PC3, MYORG, LPCAT2, RTN4RL2, MEX3A, MTHFD2, HSPG2, CHD3, PTCH2, CMIP, EMILIN1,
PCDHGB3, TTC3P1, AMDHD1, CYB561, TMSB15A, GBA1LP, H4C13, TUBA5P, CALHM2, ADISSP, NRARP, H3C11, PRKX, RP11-544M22.13, MEIS2, PCDHGA6, MRC1, GRAMD1B, KLHL25, CELSR1, JMJD4, RAB8B, PCDHGA8, PCDHB13, CCNB1,
RP11-468E2.2, MGARP, DSE, ARL2-SNX15, GPR161, TXNDC5, NCAPD2, GPR37, ADCY4, HAPLN3, WBP1, CDR2, ZNF467, CLEC11A, PLCD4, FOXO3B, PRRC2A, NECTIN2, PCDHB15, GUSBP3, CCNB2, SRSF4, CDKN2C, WDR62, MAGEH1,
RBP1, SSC5D, MANF, ESAM, THRA, ENAH, CCNA1, FLT4, SULT1B1, RBM14, CDC20, PCDHGB5, SESN1, FAXDC2, POSTN, SH3YL1, TMOD2, PCYOX1L, P2RX7, SLC43A2, MBOAT7, TIE1, CDH11, MYO7A, SLC17A9,
PLXNA3, CALR, SMAD6, UBE2S, LAPTM5, MYH10, SPC24, ITGB3, CD14, RGS7BP, GCNT2, CCDC80, ACP2, PCDHGA3, RP11-475I24.9, RGS3, IER5L, MEGF6, TMEM25, CYSLTR2, SLC39A7, MARCKSL1, REEP1, MRC2, TEDC1
